Set: TRICHLOROETHYLENE 6575 mouse GSE24278 sample 3316
Species: Mus musculus
Database: Enrichr library Drug Perturbations from GEO
Study: GSE24278
Set type: genes differentially expressed after treatment with a drug or compound
Resource: http://www.ncbi.nlm.nih.gov/geo/

Up-regulated or higher (341):
Mybpc2, Slc10a2, Shcbp1, Stx19, Snora69, Srgap1, Kif20a, Pabpc1, Ankrd23, Smoc2, Akr1e1, Kifc1, Aldh3a2, Prom1, Mcm6, Phf8, Ces2b, Fabp5, Cxcl11, Bmal1, Tubb2a, C330020G15Rik, Xlr3c, Sdcbp2, S100g,
Cox7a1, Leo1, Ctps1, Kyat1, Rspo1, Krt8, Acaa1b, Lmod3, Zfp641, Cd14, Acot9, Nol3, Sucnr1, Zfp874b, Gpr137c, Cyp4a31, Igf2bp2, Zfp473, Slc39a10, Ect2, Aurka, Actn3, Coq3, Mars2, Ube2u,
Ccl2, Wfdc12, Dap3, Cxcl10, Rhox5, Angptl8, Ddias, Slc22a7, Dscc1, Rbm15, Pnpla3, Pid1, Mss51, Zfp185, Hao2, Fads3, Nedd4l, Gdf15, Atp1b1, Gm10030, Cyp4a14, Lrba, Kpna1, Gas2l3, Ca3,
Asns, Srxn1, Hes1, Cdc20, Id1, 1110019B24Rik, Sod1, Pwwp4b, Myh3, A030007N12Rik, Ptges, Kif13b, Armcx4, Syngr4, Cyp2a12, Serpina7, Acot4, Nat8, Akr1c18, Frem2, Gm3643, 9930014A18Rik, Wfdc3, Cyp4a10, Chaf1b,
Mmp19, Garin2, Lrrn4, D230038C21, Igf1os, Serpina12, Rexo2, Gpx2, Chek1, Fam3d, Arhgap11a, Pnpla5, Gbp4, Phlda2, Jazf1, Pdk4, Spag5, Myh2, Pls1, Fabp12, Procr, Slc2a4, Gstt3, Lad1, Cenpe,
H2-Q1, Lhfpl2, Haus6, C1qtnf12, Reck, Gramd4, BB042571, Tubb4b, Acaa1a, 4633401B06Rik, Kifc5b, Serac1, Cyp7a1, Acot1, Cyp2g1, Gngt1, Slc16a5, Abi3bp, Acox1, 5830469G19Rik, Thbs1, Anxa8, Atf3, Ctps2, Ugdh,
Msantd3, Aldh1a3, Sc5d, 4732465E10Rik, Rdh16, Snhg14, Nrap, Blvrb, Epha6, 9330133O14Rik, Pctp, Cdpf1, 2900041H08Rik, Iqcg, Corin, Nr6a1, Tmem98, Olfm1, Nt5e, 1700123K08Rik, Spdl1, Rad51c, Ankrd37, Akr1b10, Acyp2,
4921509J17Rik, Cacna1s, Gapdh, Fignl1, Abcd2, Greb1l, Oasl1, Mid1ip1, Wdr89, Slco3a1, Cyp2c37, Cd207, Id4, Bgn, Fancb, Afp, Cd36, Upk3b, Abcc2, Clcn5, Cfap184, Aurkb, 5430434G16Rik, Mustn1, Sytl5,
Ear6, Pkia, Zfp810, Gins2, Dido1, Gpam, Nqo1, Hspa4l, Ca2, Psma8, Lpar4, Sik1, Ddit3, Clhc1, Rad54b, Sec24a, Cpt1b, Sh3gl3, Slc1a4, Gsta2, Them7, Cidec, Phkg1, Glra2, Insl6,
Gm10336, Dll1, Cenpi, Akr1b7, A630023P12Rik, Obscn, Cyp26b1, Meig1, Nat8f5, Pde7a, Nxpe2, Trhde, Rpgrip1, Trim2, Mctp2, A730056A06Rik, Psmd14, Zfp950, 2610027H17Rik, Gtse1, Utp14b, Hoxb2, Rpl9, Gstt2, Dnah5,
Zfp503, Mfap3l, Il1rn, Cyp2c40, Bicc1, Ttc21b, Ydjc, Actr2, Tm4sf5, Mab21l3, Dusp1, Gsr, Hycc1, Acacb, Prdx6, Sult1e1, Melk, Rock2, Nmrk2, Lrtm1, Zfp78, Ell3, Sprr1a, Golm2, Tmsb15l,
Esrrg, Plch1, Syt12, Chmp4c, Acot3, Cenpf, Uhrf1, Rdh19, Frzb, Mthfs, Nexn, Hspb1, 8030498J20Rik, Unc5b, BC001981, Ccn4, Ddn, Id3, Tmem247, Slc10a4, E230008O15Rik, Klhl1, Cry1, 9530029O12Rik, Xirp2,
Pzp2, Scd1, Smagp, Psat1, Ankrd55, Fap, Lockd, Il1rl2, Egr1, Sgo1, Shisa2, 8030488J09RIK, Plk3, Trim54, Abcc4, Gstcd, Comp, Mycbpap, Shisa3, Cyp3a13, Fasn, Mvp, Spon2, Crb2, Mtmr11,
Myot, Cga, Cxcl9, Ppl, Xlr4b, Slc22a29, Hhat, Tmem269, Pbk, Gstm2, Crybb3, Slc23a3, Fermt1, Sulf1, Gale, Impa2

Down-regulated or lower (259):
Noct, Klhl38, Slc25a30, 2810459M11Rik, 4930581F22Rik, 2310035P21Rik, Gpcpd1, Mt1, Hnf4aos, Scube2, Sp7, Mpo, 3110070M22Rik, 2010003D24Rik, Fzd8, BC023105, Mfap5, Col18a1, C9, Ces1e, Sts, S100a3, Ifi27l2b, Tlr5, C030005H24Rik,
Ildr2, Ntf5, Slc68a2, Il27, C1s1, Rgs1, Unc93a, Iigp1, Nlrp12, C3, Cebpb, BC024137, Clpx, Ugt2b1, Gadd45g, Orm1, A730081D07Rik, 4833411C07Rik, Or4c35, Adamts6, Cyp46a1, Grk4, Tnfaip8l1, Ugt2a1, Esr1,
Cebpd, Sult2a7, LOC102640148, Gdpd1, Apoa5, Mafb, 9530039L23Rik, Or4p23, Arl4d, Hmga2, Erich2, 1700010L04Rik, Glo1, Scarb1, Hykk, Rn18s, Cfhr2, 2310081J21Rik, Cpa1, Per1, Tceanc, 9330121J05Rik, 2900052N01Rik, Cfhr4, Or8k27,
Dnaaf6, Drp2, Cfh, Rgs16, Saa4, Mug7-ps, 4930535E02Rik, Erdr1x, Rtp4, Or8s2, Duox2, Cyp3a44, Zfp750, Ggcx, Plaat5, Sbsn, Casp14, Efhc2, AI987944, C4b, Saa2, mt-Nd4l, 5730521K06Rik, Tcim, Serpina10,
Nr0b2, Sntg2, Ccl24, Dsg1b, Prss27, Gls2, Slc17a6, Prr16, Hsd17b2, Lpin1, Arg1, Sfmbt2, Ugt3a2, Pkdcc, Erc2, Inmt, Rasgef1b, Tspan12, Cpne2, Otop2, Or6p1, Retnlg, Atp2b3, 5930436O19Rik, Trav14d-3-dv8,
Pim3, Bik, Scara5, C2, Arrdc2, Ifit1, D19Ertd409e, Fam25a, Myo5c, Socs2, Ces2a, Plpp3, Vasn, Mmd, Lcp2, Nfkbia, Gm5797, Ihh, Prxl2b, Ccnf, Lman2, Rnf207, Slc6a20a, Ccn2, Nr2e1,
Zyg11a, Apol10a, Or2at1, Saa3, Irf7, 9130024F11Rik, 4632427E13Rik, B4galnt3, Chrna10, Syt6, Ggn, Sult5a1, 4833415N18Rik, Cd163, Cirbp, Cpn2, Inhca, 6030422H21Rik, Zic2, Cfap95, Snai2, D18ERTD232E, Stpg4, Vmn1r237, Aox3,
2810416G20Rik, Bmp3, 1700080G18Rik, Rarres1, Mc4r, Cd84, Gm8883, 9330188P03Rik, Prtn3, Filip1, Rbm39, Csrp3, Tsc22d3, Or10h1b, Ip6k2, C8b, Lrit2, Man2a1, Ugt1a9, Tas1r3, Egfr, Adgb, Ift80, Cmklr1, Scn3b,
Sox15, Cxcr6, Hhex, Crhbp, Pxt1, Slc17a2, Nudt16, Muc5ac, Orm3, Pms1, Or13a20, Macc1, Il12rb1, Mboat1, Depp1, Lum, Lipg, Bdh2, Dmbt1, Chac1, Orm2, Mreg, Ctcflos, Saa1, Ces1d,
Yod1, Dnase2b, Serpina9, Or51q1, AI182371, Gabrp, Ighm, B3galt1, Mt2, Zfp536, Mgst2, Dpyd, Ahcy, Fam169b, Clec9a, Serpinf1, 1700048O20Rik, Marco, Mbl1, Angptl4, Ppbp, BC030500, Mmp13, Cyp3a16, Tex26,
Mycn, Fkbp5, Fgf21, Il13ra1, Gdap10, Abca8a, Crlf1, Lpin2, Ccdc68
